Gene list: A549 PCI-34051 10UM 24H
Species: Homo sapiens
Database: Enrichr library Sciplex Drug Perturbation Signatures 2025
Set type: genes differentially expressed after treatment with a drug or compound
Resource: https://jaspar.elixir.no/

Up-regulated or higher (500):
AACS, AAK1, ABCA3, ABCC2, ABHD18, ABHD3, ABTB3, ACACA, ACBD6, ACSL3, ADCY9, ADD1, ADGRG6, AFF4, AGO4, AGPAT4, AGPS, AHNAK2, AK1, AKR1B1, AKR1B10, AKR1C1, AKR1C2, AKR1C3, ALDH1A1,
ALDH3A1, ALDH3B1, AMBRA1, AMMECR1, ANKHD1, ANKS1B, ANXA1, AOPEP, AP1S3, AP3B1, APBB2, APRT, AQP3, ARCN1, ARHGAP18, ARHGAP5, ARHGEF3, ARMC1, ARMC9, ASAP1, ASCC1, ATAD2B, ATG10, ATG7, ATP13A2,
ATP1B3, ATP5PD, ATP6V0A1, ATRX, ATXN10, ATXN7L1, BASP1, BAZ2B, BBLN, BBS9, BCAS3, BICDL1, BICRAL, BPTF, BTBD7, CALM1, CALR, CAPN8, CAPNS1, CAPZB, CATSPERG, CCDC12, CCNI, CCNJL, CCNY,
CD151, CD320, CD58, CD81, CDC42BPA, CDIN1, CDK8, CEACAM6, CEP192, CHD3, CHD6, CHD8, CHST11, CIZ1, CLASP1, CLDN2, CLIP2, CLU, CMIP, CNNM1, CNOT2, CNTN1, COQ5, COQ8B, COX11,
COX4I1, CPLANE1, CREBBP, CST3, CTCF, CTPS1, CTSD, CUEDC1, CUL1, CUX1, CXXC1, CYB5B, CYRIB, DAD1, DCBLD2, DCP1A, DCUN1D1, DENR, DHCR7, DHRS3, DHX29, DIXDC1, DNAH14, DNAH7, DNAJC1,
DNASE2, DOCK4, DPP8, DPYSL2, DST, DSTN, DUSP16, DYNC1LI2, EBPL, EDF1, EEIG1, EHMT2, EIF3A, ELF3, ELOB, EMC10, EMC4, EML2, ENAH, EPB41L1, EPHX1, ERBIN, ESYT2, ETV4, EXOC4,
EXOSC1, EYA4, EZH1, FADS2, FAM222B, FASTKD1, FBXO17, FCGBP, FDPS, FGD4, FGD6, FHIT, FKBP8, FLNB, FOXK2, FRYL, G3BP2, GALNT11, GAPDH, GCLC, GCNT2, GCNT3, GDNF, GINM1, GIT2,
GLG1, GLRX3, GLS2, GMCL1, GNB1, GPAA1, GPX2, GRAMD1B, GRN, H2AC6, H3-3B, HDAC9, HDGFL3, HDHD3, HEATR5B, HELLS, HFE, HIF1A, HIPK2, HIVEP1, HLCS, HNRNPLL, HOMER2, HOOK3, HRNR,
HSP90AA1, HSPH1, HYKK, IGF1R, IGF2BP3, IGSF11, IMMP2L, IMMT, INPP4B, INTS6, IRS1, IST1, ITGAV, ITGB4, ITM2C, ITPR2, JARID2, JPT1, JUP, KANK1, KATNBL1, KCTD13, KDELR1, KDELR2, KDM6A,
KIF21A, KLHL8, KMT2D, KRT19, KRT8, KTN1, LCOR, LDLR, LETMD1, LGALS3, LGMN, LHFPL2, LITAF, LMBR1, LMNA, LMTK3, LOC112694756, LPP, LRIG3, LRP10, LRPAP1, LRRC23, LSM14A, MACROD2, MAML2,
MAML3, MANSC1, MAP3K10, MAP3K13, MAP3K7, MAPK1, MBOAT7, MEGF8, METTL15, METTL8, MGLL, MICU2, MINK1, MKLN1, MLPH, MRTFA, MSH2, MTA3, MTHFD1L, MUC1, MUSK, MYEOV, MYL6, MYO1E, MYO5C,
MYOF, NAPEPLD, NAV2, NCKAP1, NCKIPSD, NCOA3, NCOR2, NEBL, NEMF, NF1, NFE2L2, NHERF1, NHERF2, NHP2, NOSTRIN, NPRL3, NQO1, NQO2, NR2C2, NRCAM, NRIP1, NSD1, NSMCE2, NSMCE4A, NT5C2,
NUFIP2, OCRL, OPHN1, OPTN, PACS1, PANK2, PANK3, PAPOLA, PATJ, PBRM1, PCDH9, PCDHB16, PCGF3, PCM1, PCYOX1, PDS5A, PERP, PFN1, PGRMC1, PHF21A, PHF3, PHTF2, PKM, PLCE1, PLD3,
PLEKHA7, PLEKHM1, PLIN3, PLPP1, PNISR, POGZ, POLR2L, PON2, PPP4R3B, PRDX1, PRDX5, PRKCI, PRPSAP2, PSENEN, PSMD2, PSMD6, PTEN, PTGS2, PTPRJ, PUDP, PUM2, PYGB, QKI, RAB12, RAB5C,
RAD52, RAP1GDS1, RARB, RASAL2, RB1, RBM15, RBMS2, RBPJ, RHBDD2, RHOBTB3, RNASE3, RNF169, RNF24, ROCK2, RORA, RPL23, RPL28, RPL32, RPL37, RPL7, RPLP0, RPLP1, RPS20, RPS21, RPS29,
RSPO3, RSPRY1, RSRC1, RSRP1, RSU1, RTN3, RTN4, RUVBL2, S100A10, S100A4, S100A6, SAR1B, SBF2, SCAI, SCD, SDF4, SEC24B, SEC61A1, SERPINA2, SERPINE1, SETBP1, SETD1B, SETX, SH3PXD2A, SIPA1L3,
SLC25A21, SLC2A3, SLC2A6, SLC38A7, SLC39A6, SLC9A7, SMARCC1, SMG9, SMOX, SMYD3, SNX1, SNX17, SOAT2, SPECC1, SREBF2, SRPK1, ST3GAL1, ST3GAL5, STAT3, STK4, STRBP, STX16, STX2, SUCLA2, SULF2,
SUMF2, SUPT20H, SUPT3H, SYCP2, SYT1, SYTL2, TACC2, TAF15, TANK, TAPBP, TCF7L2, TFCP2, TFF1, TFRC, TGFB1, TGOLN2, THSD7A, TKT, TMEM135, TMEM65, TMEM87B, TMSB10, TMTC2, TNFAIP8, TNPO2,
TNRC18, TOM1L2, TOP2B, TPI1, TPM4, TRAM1, TRIP11, TRPM7, TUFM, TXN2, UBA1, UBA52, UBAP1, UBC, UBE2B, UBE2H, UBE2R2, UBE2Z, UBL4A, UBQLN1, UBR5, UGDH, ULK4, UQCRQ, VAPB,
VMP1, VPS33A, VPS8, WASHC2C, WBP1L, WDFY3, WDR70, WNT7B, XIAP, XPO1, YWHAB, YWHAE, YWHAZ, ZBTB45, ZC3H7B, ZDHHC12, ZFTRAF1, ZMYM4, ZMYM5, ZMYND11, ZNF235, ZNF236, ZNF3, ZNF609, ZZZ3

Down-regulated or lower (500):
RAB3GAP2 GULP1 ELF2 PDE10A CLPTM1 THOC2 PALLD NNMT TAOK1 VPS13A CYP20A1 RRM2 RALY SLTM NFX1 FGG CDKAL1 ARHGEF28 CDC42SE2 NFIB MTCH2 NR4A2 IGFBP3 FBXW7 VDAC2
ERC1 PDIA4 RPS7 MORF4L1 PTCD3 SLC3A2 MYO1B ANXA2 HSP90AB1 UBE2E1 CENPF TNFRSF10B ERC2 HIP1 RB1CC1 IPO7 TCERG1 BLM SYAP1 SEPTIN6 TTC28 EFL1 SBNO1 RPS8 ARL15
PLCB1 KIF18B MAPK8 STOM JMJD1C MLLT3 ASCC3 LUC7L SNX14 USP3 PBX3 RNF216 RNF19A PLEKHH2 NUP153 TPD52 NCOA1 CCT4 EDN1 CNNM2 CLIP1 PDPR HSPG2 DNAAF5 KIF11
CANX GEN1 ARID4B VKORC1L1 WDPCP WDR62 ZBTB20 SREBF1 CD44 SF3B1 CYP24A1 CMSS1 ZDHHC20 PA2G4 COL4A5 RGS20 COX6B1 CEP350 ATXN1 CCDC138 EIF4G3 DPY19L1 C1QBP PSD3 SF3B3
MYO10 CCDC14 HNRNPK GPC6 RHBDF2 CASC3 LRRFIP2 RHPN2 MYO6 SEMA3C STK39 DYNC1H1 EFNA5 GCC2 PDLIM5 LPGAT1 MED13 CSNK2A2 FZR1 POLE RPS11 NSD2 NOP58 HM13 MAPK1IP1L
RNASE12 NPAS2 TMEM131 CEP170 TENT2 PHLPP2 GLIS3 TPM1 HNRNPU EGLN1 NETO2 DAPK1 ABLIM1 BLTP2 CNTNAP3B SLC39A14 NCAPG2 PIGL FLNA SF1 FILIP1 SHANK2 EXT1 CDK13 LIN54
PHKB PRPF40A NBEAL1 ITGB1 NTRK3 TBC1D4 ADAM10 CRIM1 ADCY8 RAI1 URI1 DHDDS RPL37A SFXN5 KYNU PILRA NBR1 WWC1 TUBGCP5 UBR2 GCFC2 EEF2 SPAG1 SNAP25 PDE4D
LMNB1 PDZD8 LRP11 APP NR1D2 RPL3 RC3H1 YWHAQ AKAP13 CAMSAP2 TMPO OSBPL3 RHOBTB1 PDIA6 TBCK FOSL1 GNPDA1 LARP4B YARS1 SINHCAF ZFHX3 VDAC1 GPR39 KPNA3 TOP2A
RPS14 ABCC3 FPGS SELENOS PFKP FANCM FAM168A ANKIB1 DGKD PRMT3 SUCLG2 ELL2 MLH3 IREB2 RACK1 TASOR2 ERCC1 IGFBP4 ZNF652 GABRB3 ALDH3A2 ENO1 MAP4K3 CENPP PRPF38B
TCF12 EML4 MLEC TANC2 ATP2B1 THRB ANKRD17 AFF1 SYNE2 ATE1 NUP88 PPIB HSPA9 SAMD4B BICC1 SLC7A5 SETD2 NUMB ABCB7 SERINC5 RSL1D1 COPA EIF5AL1 MMS19 RPL38
TUBA1B MCM8 CENPB B4GALT4 PRKCE TBC1D8 RBPMS SAMD4A GPD2 ST8SIA4 SNRNP200 SNX4 ANKRD44 CNKSR3 SVIL RDX NUCB1 EHBP1 TMOD3 LAMC1 FAM107B CNTNAP3 SMAD6 GPATCH8 UBTF
KMT2A RAB10 PRKAR1A RHOQ NVL FLVCR1 DNAAF9 RBM33 NFIA SMC4 GOLGB1 GOLM2 CCND1 ANTXR1 BMP6 FRMD3 DBF4 EPS15 GPS1 TXNRD1 CSTPP1 SPTBN1 SRPK2 SLC22A3 DENND5B
DENND4C FGA TGIF1 RNASEH1 SQSTM1 SETDB1 REEP5 ARF4 SLC38A1 PRKAR2A FAF1 BOD1L1 CYP4F11 SGO2 RPAP2 TLN1 CD46 NEO1 FGB NAP1L4 SMOC1 UBE2G1 CP ASPH SLC25A2
MBD5 GPATCH2L MTDH RPL14 ZNF280D BTBD9 NRP1 KIAA0319 NRG1 ATG4B AGAP1 TRIM37 MAP3K20 ANKRD27 TFDP2 VPS13C CAMKMT TGFBI BIRC6 RPS27A SMAD3 UBAP2 KLF6 LGR4 RPL30
SESTD1 PLAUR CHKA CSPP1 CHRNA5 LIMS1 COL4A3 PTGR1 UBA2 GRAMD1A WDFY1 ZFYVE16 DICER1 FBXO11 MAP7D2 MSI2 KPNA4 TOPBP1 MEGF9 ASPM PARD3 NCOA2 TIMM50 ST6GAL2 HNRNPL
PHTF1 DGKG MGST3 PTK2 MYO9A USP54 LARGE1 STRN3 RBFOX2 PPP6R1 EIF3K POU2F1 ZNF618 SPRED1 MUC5AC MAN1A2 SMAD2 SLC45A4 MTUS1 ALDH2 MON2 ASXL1 BHLHE40 PRC1 P4HB
SNRNP70 FN1 PNPT1 SCAF11 RAB7A NINL TPR PLIN4 PRKAR1B OSMR MED13L SKIL CBFA2T2 BCL11B CERS6 FOXN2 CNOT1 LMTK2 USP34 FYCO1 FOXP1 RPL15 ECT2 AHCY UNK
MCU IL6ST QSER1 PDAP1 RAD21 FAM193B RPS16 PAPPA PPFIBP1 FAT1 GALNT15 RICTOR AHI1 HACD3 MKI67 STIL ICE2 ANXA13 SRRM2 IWS1 FBXW4 GIGYF2 GALNT2 WDR27 GGNBP2
PSMD5 DGKH PPP6R3 NPEPPS LAMB1 SEC11A CEP112 MRPL13 KIF20B AHCTF1 PPP2R2A FBXO42 MUC5B LLGL2 SIN3A VIM SH2D4A HSPD1 POLK MTCL1 NAMPT KCNT2 CCDC57 PSPH RSBN1L
ZFAND6 TPX2 ALCAM ITSN2 FAM168B TUBB PRKDC HECW1 RNPS1 SLC4A7 NDRG1 HDAC8 CST1 RPL4 CD55 CA12 SND1 VCL PSMD8 KIAA1958 TM4SF20 FNDC3A LAPTM4B CHCHD3 FNBP4
